# CRCGN012_HEPG2_24H:C14

Organism: Homo sapiens
Source: Harmonizome dataset Carcinogenome Chemical Perturbation Carcinogenicity Signatures
Set type: small molecule perturbation
Association: gene-small molecule perturbation associations by differential expression of gene following small molecule perturbation
Measurement: gene expression by L1000 assay

4,4'-methylene-bis(2-methyl?aniline) 20.0 um perturbation at 24 h in HEPG2 (Carcinogenome)

Increased expression (32):
CHMP6, KCNK1, SNAP25, C2CD2, CYCS, MYLK, NOTCH1, ATP11B, PHKG2, P4HTM, ABCC5, HOXA10, IDE, ADGRE5, PPARG, VGLL4, AMDHD2, CASP2, RPP38, RPL39L, PRR5, CIAO3, PMM1, PLSCR3, TCEAL4,
GARRE1, ZNF629, ABCB6, PRR15L, PCK2, CCNH, SCYL3

Decreased expression (28):
CCNB2, CCNB1, TRIB3, GNAS, KDM3A, ST6GALNAC2, CDKN1B, ADI1, PRPF4, DNM1L, MRPS2, ERC2, OXA1L, C2CD5, IARS2, VAT1, YME1L1, SPIB, DPYD, TFEB, VDAC1, AICDA, KRT86, RPS6KA1, VIM,
SAMHD1, SLC5A6, BIRC2
